# TGFB1I1 KD human GSE46448 sample 1213

Organism: Homo sapiens
Source: Enrichr library Gene Perturbations from GEO
Set type: genes differentially expressed after knockdown, knockout, mutation or overexpression of the named gene
Resource: http://www.ncbi.nlm.nih.gov/geo/

Up-regulated or higher (286):
A2M, ABCB9, ABHD5, ACTA2, ADGRA2, ADM, ADM2, ADORA2B, AKR1B10, ALDOC, APOBEC2, APOD, AQP11, ARC, ARHGAP44, ARHGDIB, ARHGEF3, ARK2C, ARL2BP, ARRB1, ASNS, AURKAP1, BCYRN1, BEND5, BGN,
BTG2, CA13, CA9, CADM1, CAVIN2, CCL2, CD300C, CD70, CD93, CDH11, CDH13, CDH15, CDHR1, CEBPA, CEP41, CHD5, CIMAP1D, CITED1, CLDN22, CROT, CRTAC1, CSRNP1, CTCFL, CTH, CXXC4,
CYFIP2, CYRIA, DACT3, DDIT3, DEPP1, DISP2, DMAC1, DNAJC12, DRAM1, DUSP2, DUSP5, DYNC2I1, EBI3, EDA2R, EFNB1, EGR1, EGR2, EGR4, EHD3, ELOVL4, ENDOD1, ENO2, ENTREP1, EPAS1, EPHA2,
EPHB1, FAM162A, FAM218A, FAM234B, FAM90A1, FAS, FGD5, FJX1, FLJ41455, FOSB, FOSL1, FOXD2-AS1, FOXF2, FZD9, GADD45A, GARIN5A, GCAT, GCNA, GFPT2, GLIPR2, GNG11, GNG4, GPAT3, GPCPD1, GPER1,
GPR3, GPR83, GRAMD4, GSTM3, GZMA, H2BC21, H4C5, H4C8, HES1, HMOX1, HOXA11-AS, HOXD1, HSD17B1, HTRA4, ID2, ID3, IER5, IFFO2, IGDCC4, IGSF5, IL2RB, IL32, INPP1, IQSEC2, ITGA5,
ITGB2, ITPKA, JAM3, KBTBD11, KCNG1, KCNQ3, KIF1A, KIF5C, KLHL21, KRT81, LAMA1, LCP1, LMO2, LOC100507316, LOC283070, LOC389033, LOC730101, LORICRIN, LRCH2, LRP11, LRRC38, LY96, MANCR, MAP1B, MAP6D1,
MAP7D2, MAPRE3, MAST4, MEF2D, METRNL, MGP, MIR593, MIR639, MMP9, MRS2, MT1G, MTARC2, MTHFD2, MUCL1, MYOF, NAP1L3, NAP1L5, NELL1, NFYC-AS1, NIPA1, NKX2-5, NLK, NOTCH4, NPAS2, NPL,
NRIP3, OAF, PCSK1N, PCYOX1L, PDGFRB, PDLIM4, PEX6, PGF, PHLDA3, PIEZO1, PIP5K1C, PITPNA, PLCL2, PLEKHB1, PLEKHH1, POGLUT2, PPP2R3B, PRRX1, PSTPIP2, PTGES, PTH2, RAB33B, RAPGEF5, RASA3, RASD1,
RASGRP2, RASIP1, REEP1, REEP2, RENBP, RGCC, RGS2, RIMS4, RNA18S5, RNA28S5, RNASE12, RNF149, RNF19B, RNF24, RP1L1, RPRML, RPS6KA6, RRAGD, S100P, SEC14L2, SEC24A, SEL1L3, SEMA6C, SERPINE1, SERTAD1,
SESN2, SFXN5, SGSH, SH3BGRL2, SH3GL2, SH3GL3, SHOX, SIGLEC14, SLAMF8, SLC1A4, SLC22A5, SLC25A4, SLC30A2, SLC30A3, SLC35F1, SLC4A11, SLC6A15, SLC7A1, SLC7A5, SLC9A1, SLC9A2, SLCO2A1, SLCO5A1, SNAP91, SOCS1,
SOWAHC, SPATA2, STIMATE, STX11, SUGCT, SUSD6, SV2A, SYPL2, TCEAL2, TENT5C, TF, TIGD7, TIMP3, TMEM127, TMEM63C, TMT1B, TNFRSF21, TNFSF9, TRIB1, TRPC1, TRPC3, TSPAN13, TSPYL4, UAP1, UBE2D4,
ULBP2, VASH2, VGLL4, WDR26, WFDC11, WNT10A, XDH, ZNF219, ZNF512B, ZNF674-AS1, ZNF812P

Down-regulated or lower (314):
ABCA6, ABCA8, ABHD3, ACADL, ACKR2, ADAMTS3, AFAP1L1, ALCAM, ALG14, ALKBH8, ALOX5AP, ALPK2, ANAPC13, ANAPC15, ANGPT1, ANKRD12, ANKRD46, AP1M2, APOBEC3B, ART3, ASIP, ASPM, ATAD2, ATP1A1-AS1, ATP6V0A2,
AURKB, AZIN1, B4GALT4, BAIAP2L1, BEST2, BIRC3, BIRC5, BMP5, BNC2, BRCA1, BROX, BTD, C18orf54, C9orf152, CACUL1, CALU, CASD1, CAT, CAV1, CBR4, CCDC175, CCDC3, CCDC88A, CCNA2, CCP110,
CD109, CDC20, CDC25C, CDC45, CDC7, CDCA3, CDCA5, CDKN3, CDT1, CENPA, CENPE, CENPF, CENPK, CENPM, CENPN, CENPU, CEP55, CHSY1, CIDEC, CKAP2L, CLASP1, CLEC1A, CLIC3, CLPSL1, CMKLR2,
CMPK1, CMTM6, CMTR1, CNN2, COL3A1, COL4A4, COL6A1, COL8A1, COLGALT1, COMMD8, COQ10B, COX7A2, CPT2, CTSV, CYP4B1, DARS2, DECR1, DENND3, DIMT1, DNAH2, DNAH5, DNAJC22, DNAL1, DNASE1L3, DPEP1,
DTL, DUT, E2F2, ECT2, EDN1, EFEMP1, EHHADH, EIF2S2, EIF4H, ESPL1, EXPH5, FAM117A, FAM162B, FANCI, FERMT2, FKBP3, FMO5, FNDC3B, FOXO1, FST, FSTL1, FUOM, FUT4, GINS2, GPC5,
GPX3, GRAP2, GSDMD, H4C3, HAPLN1, HAT1, HAUS4, HCFC1R1, HJURP, HROB, HSP90AB1, HSPA1L, HTR2A, ICAM3, IL38, IMPA2, INAVA, INMT, INTS2, INTS8, IP6K3, ITFG2, ITGA1, ITGB3BP, ITPR3,
JAM2, KANK2, KCNB1, KCNJ16, KCTD14, KDR, KIF14, KIF20A, KIF2C, KIF4A, KIFC1, KLHL8, LCN2, LEPROTL1, LGR4, LMCD1, LMLN, LOC100132352, LOC727924, LOC81691, LPAR5, LPGAT1, LRRC57, LSM14A, LZTFL1,
MAGEA12, MAGEA8, MAPK1IP1L, MCM5, MFSD6, MIAT, MIR586, MIX23, MOXD1, MS4A15, MTX3, MUC1, MXD3, MYL2, NAT1, NCAM2, NCAPD2, NCAPG, NDC80, NDFIP2, NECAP2, NLGN1, NNMT, NR1D2, NRTN,
NTRK3, NUSAP1, OMD, OPA1, OR7A5, OTUD6B, PABPC4L, PAFAH1B1, PAQR4, PBK, PCNX4, PDE6A, PDIK1L, PHF14, PID1, PIM1, PIMREG, PKP2, PLAC8, PLEKHF1, PLK4, PLSCR4, PMP22, POFUT4, POLD1,
POLQ, POLR3GL, PRR11, PRRG1, PTBP2, PTGDS, PTRHD1, PYGO2, RAD51AP1, REX1BD, RFC4, RNF103, RNF144B, RRAS, RRM1, RRM2, RUMY4, SARS2, SCARNA8, SCN7A, SCNN1A, SESN3, SFN, SHLD2, SKP2,
SLC2A14, SLC2A4RG, SLC35D2, SLC38A9, SLC39A10, SLC6A16, SLFN12, SNAI2, SNAP25, SNORD16, SNORD17, SNORD96A, SP110, SPACA9, SPAG5, SPC24, ST13, ST3GAL6, STAT5A, STXBP2, SUCLA2, SYNJ2BP, TACC3, TEDDM1, TFPI,
TGFB1I1, TGFB2, TGM2, THOC6, TICAM2, TK1, TMEM14A, TMEM43, TMEM53, TNNC1, TNNT1, TNNT2, TPX2, TRA2A, TRIL, TSEN2, TUSC3, TXNDC12, UBA2, UBA6, UHMK1, UOX, USP37, USP53, VAMP3,
VBP1, VLDLR-AS1, VPS36, VTA1, WBP1L, YBX2, ZC3H12C, ZCWPW1, ZDHHC8BP, ZNF185, ZNF91, ZP2, ZWINT, ZXDB

Study: GSE46448
